Organism: Homo sapiens
Source: Enrichr library LINCS L1000 Chem Pert Consensus Sigs
Set type: genes differentially expressed after treatment with a drug or compound
Resource: https://maayanlab.cloud/sigcom-lincs/#/Download

Up-regulated or higher (249):
ADH1B HIC2 MYCL CFD SRSF7 MYBL2 CASK NOP16 GOLGA8A LEP HLA-DQA1 PEX11A TJP3 FOXG1 GREB1 MYRF NTS S100A9 GPR171 SVEP1 PARP2 LYN CDCA4 ADIPOQ CARMIL1
NETO2 PTCH1 SFRP1 DACH1 TRIB2 TRIM24 CAMK2N1 LITAF APEX1 TFF3 TOX3 CSE1L POLR3E PIK3R4 AOC3 CLEC10A UNC13B COG7 KDM1A HNRNPD SLC16A1 ZNF91 HNRNPA0 NAAA CST3
ATP9A COL15A1 KRT8 RPL10 APOA1 MARCKS CCR7 JARID2 SORBS1 ABR GAS1 DHDDS AKR1C3 COL6A1 AKR1B10 ALDH3A1 FGF13 PDZRN3 SET COL4A5 DPYSL3 EIF4A1 TSR1 RBP4 EREG
DNAJC22 KIF20A PARP1 SLC24A3 ADCY9 DNAJC7 PCNA SAMHD1 CAPZB CCL8 COL4A6 MAP4K4 DDOST CTSZ MAN1C1 PLN APOA2 IFITM1 AGR2 SCUBE2 SPON1 CS FUS MCM10 REG3A
VDAC1 OLFM4 HNRNPAB TBL1X RAB4A PSCA GPM6B CIDEC CDH1 CXCL12 MAFB PCBP2 EPHX1 KAT6A S100A8 PAICS GDE1 GZMB NAGPA AHNAK CXCL9 SOX4 TGFBR3 MUC5AC CDC20
CENPE TGFBI S100A7 GZMK PLAC8 ANXA6 RRS1 IGFBP5 CTPS1 ROBO1 CES1 EPCAM FHL1 SERPINF1 LMNB1 C7 CADM1 PEG3 CD44 DEPTOR BSG CCR5 TMEM230 CRIP2 REG1A
GSTM3 LYZ NASP RNF125 TFF1 ZBTB35 SRSF1 FZD5 HNRNPM HSPA4 FOXF1 ADCY1 SH3BP4 DNMT3B F13A1 PHACTR4 CRIP1 SRM TFAP2C PRKAR2B LGALS3BP RASA4 SERPINB2 LRIG1 ESR1
SERBP1 NPTXR CA2 EIF5A OSR2 NR2F1 ESPL1 PRPF4 MMD PIM1 TNS3 FBLN1 UGP2 ZNF207 PLIN1 EIF5B HELLS SRC CPA3 TUBB ACTG2 SNRPB GALNT12 IL1R1 MYCN
IL7R ACLY ANGPTL2 CNN1 THBS1 SNCAIP UBE2G2 PITX1 TBC1D31 RANBP1 RER1 CDC42 CD36 DPT GLUD2 PBX1 SELENBP1 NHERF1 RAD23B NPIPB3 MFAP4 GABRE RRM2 NLRP2 CDC25A
DUSP3 CENPF CARHSP1 PGD AK4 PRMT5 CAPN2 TYMS TNC ESRP1 DES PFKFB3 CKB ABCF1 RPA2 DCT NANOG USP7 FLNA BLMH LMNB2 CRISP3 LIN28A FCN1

Down-regulated or lower (243):
ABCG1, ACSL3, ACSL4, ADGRF5, ADGRG2, AHCYL2, AHNAK2, ALCAM, ALDH8A1, ALOX5, ALOX5AP, ANGPT1, APOC1, APPBP2, ARHGAP29, ARHGDIB, ASS1, BBOX1, BGN, C4BPA, CALCA, CAV2, CCDC59, CCDC90B, CCL20,
CCNG2, CD46, CD55, CD58, CD59, CDC42EP3, CEMIP, CFH, CFHR4, CHI3L1, CHI3L2, CHMP5, CHST2, CLEC2B, CLIC5, CNOT4, COL3A1, COL9A2, COMT, COQ10B, CP, CRIM1, CRIPT, CTBS, CXCL13,
CXCL2, CXCL6, CXCL8, CYP1B1, DDIT4, DKK1, DLC1, DNAJB9, DOCK9, DOK5, EAF2, EFNA1, FABP7, FADS2, FAIM2, FAM3C, FAM8A1, FDPS, FGF1, FGG, FOLR1, FTH1, FZD6, GADD45A, GGH,
GLRX, GMFG, GNG10, GPNMB, GSTT1, HAL, HCLS1, HERPUD1, HMGCS1, HOPX, HSD17B12, HSPA13, HTATIP2, ICAM2, IDI1, IFIT5, IFRD1, ITGA10, ITGA3, ITGB2, ITPRID2, KCNJ16, KIF1A, KLF2, KLHDC10,
KLHDC2, KRCC1, KRT14, KRT23, LAMB3, LAMC2, LIMCH1, LIPA, LMO3, LTBP2, LTF, LXN, LY96, LYPD1, LYRM1, MAP3K7CL, MBNL2, ME1, MEF2C, MET, MICU2, MLLT11, MMP7, MMRN1, MNAT1,
MOAP1, MSLN, MSMO1, MT1HL1, MT1M, MT3, MTUS1, MXRA5, MYL12B, MYO6, NAMPT, NCK1, NCKAP1, NDRG1, NEBL, NEFM, NEK7, NFAT5, NNMT, NRN1, NT5E, NUPR1, NXT2, ORC4, OSBPL3,
OXR1, OXTR, P4HA1, PADI2, PAPSS2, PARP8, PCP4, PCSK1N, PDZD2, PELI1, PENK, PIN1, PIP5K1B, PLSCR4, PMP2, PNMA2, PNOC, PODXL, POSTN, PRUNE2, PSPH, PTGS2, PTPRE, PTRH2, PTX3,
PVALB, PXN, QPCT, RABGGTB, RALBP1, RAMP1, RAPGEF5, RASGRP3, RDH11, RGS2, RGS4, RHOC, RND3, RNF128, RNF13, RPS6KA2, RRAGD, RRAS2, S100A2, S100P, SC5D, SCRG1, SECISBP2L, SEL1L3, SERPINI1,
SFTPB, SGK1, SGPP1, SH3YL1, SLC1A1, SLC26A2, SLC35G2, SLC6A1, SMAD2, SNAP23, SNAP25, SORBS2, SPRY1, SRGN, STK17A, SV2C, SWAP70, SYBU, TAC1, TCIM, TCTA, TDO2, TERF2IP, TGM2, TIE1,
TMEM100, TMEM106B, TMEM267, TNFAIP6, TPST2, TRAPPC3, TRIB3, TRIM8, TSC22D3, TSPAN12, TSPAN13, TUBA4A, TUBB2B, UGCG, VAPA, WASHC3, YPEL5, ZNF226

Gene set: SGC-707
